# Inhibitory Mir-6133-5P Fibrotic Stellate GSE158478 1

Organism: Homo sapiens
Source: Enrichr library RNAseq Automatic GEO Signatures Human
Set type: genes differentially expressed between conditions of a GEO RNA-seq study

Up-regulated or higher (250):
ABHD2 AC008522.1 ACTA2 ADAM19 ADGRL2 ADRA2A AGTR1 AJAP1 ANKRD36BP1 ANXA8L1 APEX2 ARF1 ARHGAP22 ARHGAP31 ARHGDIB ARID5B ASAP1 ASB8 ATP13A3 ATP6V0E2 ATP6V1B2 AXL B4GALT3 BABAM2 BCL9L
BFAR BMPR2 BRI3BP BTBD3 C22orf23 CABLES2 CALU CARM1 CBLB CCN2 CCND2 CD151 CDC42EP1 CDC42EP2 CDH11 CDH4 CDH6 CDK6 CENPB CERCAM CERS2 CHTF8 CLMP CMTM4 COL1A1
COL6A1 CPNE1 CPSF7 CREB3L1 CREB3L2 DACT1 DCBLD2 DDAH1 DEDD DENND2A DHCR24 DHX16 DROSHA DSEL EFCAB14 EFNB2 EGR1 EIF4EBP1 EMP1 ENDOD1 ERN1 FAM222B FAM89B FBXW8 FERMT1
FGF1 FGF2 FGF5 FJX1 FOXF1 FOXJ2 FOXM1 FOXP1 FURIN FZD8 G6PC3 GAREM2 GINS1 GLIS3 GNPNAT1 GORASP1 GORASP2 GPC6 GPR157 GSK3A HAS2 HBEGF HIC1 HIPK2 HIVEP3
HMGA1 HMGA2 HNRNPA0 HOXB4 IGFBP3 IGFBP5 IL7R INHBA IRS1 ITGA5 ITPRIPL2 KCNC4 KDELR3 KDM6B KIAA1549L KIF3B LAMC1 LAMC2 LASP1 LCP1 LEF1 LHX9 LMNB2 LOX LPAR1
LRRC15 LRRC8C LUZP1 LYPD1 MACIR MAP3K3 MAPRE1 MARVELD1 MED14 MGLL MICAL2 MICALL1 MMP14 MSN MTMR1 MYOCD NABP2 NDEL1 NHSL3 NID1 NKIRAS2 NR2F1 NUAK1 PACS1 PAICS
PCDH10 PCDH9 PCSK7 PDCD1LG2 PDLIM5 PEX19 PID1 PIGS PIK3CD PIK3R2 PIP5K1C PLAGL2 PLEKHM1 POPDC1 POU2F2 PROSER1 PRRX1 PSG4 PTMS PTPRF RAB11FIP1 RAB11FIP5 RBMS2 RBPMS RERE
RGMB RHOJ RNF157 RNF24 RNF26 S100A16 S1PR3 SCAMP2 SEC24A SEC24D SEMA5A SEMA7A SERPINA9 SH2B3 SHISA5 SHKBP1 SIRT2 SLAMF8 SLC19A2 SLC25A23 SLC25A24 SLC38A12 SLC44A2 SLC6A17 SLC7A6
SLC9A1 SMARCC2 SMG7 SOX9 SPSB1 SPTLC2 SRF SRGAP1 SSBP3 ST3GAL1 STRADB STX2 SUMO3 TBC1D13 TBC1D5 TBX3 TCF7L1 TGFB2 TGFBR2 TIMP3 TLE1 TMEM200A TNFAIP1 TNFRSF19 TNFSF4
TP53I11 TP53INP2 TPGS2 TPM3 TRAPPC1 TRIB1 TRIB2 TRIM14 TRIM16 TRIM58 TTLL4 TULP3 UBE2D3 UBE2V1 UBQLN4 UCP2 VAC14 VGLL3 VRK3 WBP2 WDFY2 WNT5A ZCCHC24 ZDHHC9 ZFPM2

Down-regulated or lower (250):
COL16A1, RACGAP1, HGSNAT, ZNF697, MXD3, AP1AR, ARHGAP19, TINAGL1, ENPP4, SLC16A3, PRIM2, TYMS, LMNA, AJUBA, LCORL, RP11-512M8.5, SYNGR2, FAABTP, SESN3, POLD1, USF1, GLYR1, SGO2, ZMYM3, CDK5,
TGM2, RP13-1032I1.10, HIPK1, BEND7, ATAD1, EPS8L2, TGFBR3, SNU13, MYBL1, REEP4, TWF2, YTHDF2, NSF, DPYSL3, ACADSB, CACUL1, DOK4, PIMREG, WDR54, BIN1, DCAF8, HSPA4L, RPA2, UHMK1, FBXO34,
TSC22D4, UBR3, SLC23A2, NFATC4, SLC4A2, FAM111B, SLC26A11, RASA1, RAB3D, LTBP3, TYW3, IPPK, TMEM9, ARHGDIA, SRSF8, SOCS6, OTUD1, POP5, SNRPD1, ZBTB5, P2RX7, MMD, VBP1, SFMBT1, CHST14,
UBE2G1, UNKL, IFIT1, NARS2, LFNG, ARHGAP29, ARL5A, SPIN4, SREK1IP1, GNG2, GRIPAP1, DCP2, RMND5A, RAB31, CENATAC, ZBTB18, EPHB4, CAVIN2, EZH2, ATP6V1A, ID1, APOL1, ANKRD1, MAP2K3, KRT80,
ARMCX6, IFIT3, CDCA3, IRGQ, AIFM2, PAQR3, MARCKSL1, TRIM23, IFI16, PLIN3, NBPF14, MARCHF9, PDGFB, EDEM3, STX6, GPRASP1, LGMN, MNAT1, PEAR1, BCL2L11, KRT81, FAM219A, PPT2-EGFL8, KIF22, TP53,
GPRASP2, HMGB2, RANGAP1, CLIP3, NDUFB5, SLC19A1, EXPH5, ZBTB43, CLGN, WDR12, WDR26, DNAJC5, SAMD9L, FAM241B, HERC4, C5orf24, FAM216A, ATG16L1, CXXC5, SYT11, SMARCB1, DLGAP5, ADPRS, DKK3, SAMTOR,
CKB, PARN, ATP8B3, TUBB4B, FAM3C, RCC2, PRPF6, ENO2, PPP2R1B, KIF4A, LMAN2L, PAF1, KPNA2, CD82, AP000769.1, YIF1B, MAP3K14, HRH1, TPD52L2, MRPS35, RGS17, PLEKHH3, HSPA1B, HEXIM1, STX1B,
CXADR, APOL3, BCAP29, LDB2, TRUB1, MEST, PHTF1, AMMECR1, GDI1, SDHA, TXNRD1, CENPE, SERPINB9, KLHL28, POLDIP3, THUMPD1, FSTL3, KANK2, SQSTM1, TTK, TRABD, MATN2, GATC, PLAU, APOL2,
YWHAB, EIF4A3, ALDH1A3, ODC1, TMEM265, ANKRD12, ZMYM2, TACC3, CENPM, NTN4, RPAP3, RRM2, CANX, GID8, PIAS3, CDC25C, ABCB6, SNIP1, SLC22A4, C1orf216, CLCF1, ECSIT, SUPT16H, PFKFB4, PLEKHA7,
DDX3Y, HSPA1A, ZNF512B, RPUSD2, ATP9A, PTBP2, FBXL5, ITGA7, SMC2, TRAFD1, ARNT2, RRAS2, SPATS2L, TNFAIP2, AK6, NDC80, CYP27C1, CCDC77, SCRN2, TMEM87A, RPA1, DEAF1, SEMA3B, VMA22, YY2

Study: GSE158478
